Gene set: CLEC2D
Species: Homo sapiens
Database: Harmonizome dataset LINCS L1000 CMAP CRISPR Knockout Consensus Signatures
Description: C-type lectin domain family 2, member D. This gene encodes a member of the natural killer cell receptor C-type lectin family. The encoded protein inhibits osteoclast formation and contains a transmembrane domain near the N-terminus as well as the C-type lectin-like extracellular domain. Several alternatively spliced transcript variants have been identified for this gene. [provided by RefSeq, Oct 2010] (NCBI Entrez Gene Database, 29121)
Link: https://ncbi.nlm.nih.gov/gene/29121
Set type: gene perturbation
Association: gene-gene associations by differential expression of gene A following perturbation of gene B
Measurement: gene expression by L1000 assay

Increased expression (250):
SLC38A1, MAP7, QPCT, MGLL, PPP1R3C, TMEM158, EEF1A2, H1-0, PROM1, TGFBI, MBOAT7, DGKZ, TBC1D9, BLNK, PFKM, AURKB, CBX6, HS2ST1, TOB1, LCN2, P3H2, PAX5, CRABP2, ACTN4, SKIC2,
LMNB2, SGK1, UCP2, TGFB1, CEBPA, TUBA4A, CRISP3, TFF1, FHOD3, EFHD2, ARNT2, HNRNPA0, BRD4, IPO13, SRC, IDH2, ACADVL, CD79A, FAM168B, CLTB, TSPYL5, SCUBE2, PSCA, PDE10A, ANPEP,
ATP2A3, USP22, CTBP2, ATP13A3, RAPSN, MGAT4B, PLXNB2, CDC34, POU2AF1, SLC7A5, PKM, DVL1, SCARB1, TXLNA, PIEZO1, HERC2, CHST2, AMPD2, XYLT1, DHRS2, MMP2, BAX, DACH1, GATAD2A, PRR7,
SLC4A2, GALNT3, VPREB3, ALDOA, FZD2, PDE4A, MAZ, OBSL1, LSS, MYBL2, ZNF395, SLC24A3, EIF3B, ARHGEF4, GPC1, NOTCH2, G0S2, PRKCSH, NPTX2, RUNX3, SOX12, POLR2I, CRYM, LY75, RHOBTB3,
KLHL21, RAB21, TGFA, KRT19, NXN, PF4, FCER1A, CD40, STEAP3, MMP9, MAP3K5, SHOX2, TBC1D16, PRKD3, ESR1, ABCC5, PELI1, HOXC6, CERK, BANP, TSPO, DEPTOR, AKAP8, KEAP1, SCAND1,
FTH1, PRKCI, CYBA, MMP1, CD74, CCDC92, PDZK1IP1, INTS1, AMIGO2, ILF3, MMP3, FASN, LYN, PABPC4, UBE2S, USP13, TFPI2, LONP1, IQCE, BASP1, PRG2, PTMS, TRIM28, ZNF768, PSMD2,
RANGAP1, CIRBP, SIK1, BMP4, CXCL1, APMAP, NFATC3, WNT5A, HMGCS2, TWF2, SORBS3, DNMT1, FAM53B, ZNF787, PDLIM7, REPIN1, TCF20, MOK, ROCK2, JCHAIN, FADS1, AP3D1, MBTPS1, DCAF15, ATG2A,
RAP2A, VTCN1, LTBP4, INPP5A, RUBCN, GAL, CKAP4, SNCA, PLK1, AP2M1, SEZ6L2, CA12, XPNPEP1, SOWAHC, PRKAR2B, PNPLA2, PTP4A2, ABCF3, WWC1, KCNK3, PTBP1, LGALS1, ATP2B1, MAT2A, RNF126,
ITGA2B, RBM38, LYZ, CALR, PBX3, FARP1, IRAK1, DSE, UBE2M, EHBP1L1, MYBL1, ACTN1, JAK1, VGF, TFRC, LDOC1, STUB1, SLC29A1, PDGFRA, SIM2, SLC23A2, HNRNPM, ATP6V0A1, SMARCA4, SLTM,
HCRT, AGRN, HAUS3, MB, ADGRE5, SLC16A6, SCGB2A1, CENPB, FUS, GRINA, SLC43A3, MPRIP, CPNE1, METRN, SCAMP4, SGSM2, SH2D2A, PLAAT1, ZC3H12A, GRAMD1B, BID, PLEK, NANS, H1-10, FST

Decreased expression (249):
IFI44L, IFI27, TNFSF10, IFIT1, F2RL1, OAS2, NRN1, IFI6, RSAD2, CFI, GIMAP6, CLDND1, GIMAP4, HOPX, RNASE1, ABCA8, IFIT3, STOM, IFI44, LCP2, CD69, ADH5, ATF3, TLR4, COMMD10,
OAS1, IFITM1, CXCL10, AKAP12, TUBB2A, TRIM22, F2R, LMO3, RALB, BAG2, JPT2, PSMD10, EGR2, ISG15, TMEM230, LGALS3BP, ALDH1A1, ME2, VSIG4, FGF13, SFTPA2, MS4A4A, TSPAN8, LRRC17, ABCG2,
ANOS1, ARPP19, SLC16A1, ADIRF, ANG, LPAR1, OAS3, CD93, CASP1, TRAM1, CLEC2B, SFTPB, RIGI, BPHL, RELB, HERC6, NEBL, PRDX4, USP18, NEDD9, ERAP2, ECI2, HPGD, ADPRM, GIMAP5,
HTR2B, ISG20, ITM2A, MPHOSPH8, EXOC5, SERPINA1, RHOA, MX1, GSTA4, DAZAP2, PTHLH, TCIM, S100B, GPR65, SAT1, LAMP3, LY96, ALDH1A3, XAF1, TAF9B, MGP, PEX2, RPS5, SPARCL1, SRSF1,
PELI2, MOXD1, GTF2H2B, KLF4, HSP90AA1, RCAN1, SELENOP, ACTA2, NREP, KIFAP3, SAR1B, AQP1, TSPAN31, EPCAM, PCK1, TMSB15A, ABLIM1, TFPI, SLC16A4, OASL, DMAC2L, PI3, F8, CHMP5, DEFB1,
IFIT2, LY86, ENSA, C1QA, SLA, IFIT5, MTUS1, SCGB1A1, AP2B1, SCRG1, AP1S2, ACADL, PLS3, SSR1, TREM1, RDX, TANK, GPR37, PHF11, MAFB, DCTN4, TMEM176B, CAV2, GCH1, PRNP,
COMMD3, ID4, CD59, ALDH6A1, MAGT1, GOLT1B, HERC5, FN1, OPHN1, AKR1B10, MRPS33, UQCRC2, CXCL11, RNF14, TSPAN7, ALOX5AP, EGR3, NDUFB3, TOX, ARHGAP15, BDH2, SRPX2, IQGAP2, TDRD7, FAR2,
GZMA, ERGIC2, HILPDA, SERPINB6, TMEM140, GLUL, FXYD3, SCNN1A, MRPL48, IGFBP5, SERPINA3, COG5, ATP5PD, ADAM10, AGA, GUSBP3, SERPINA5, AGPS, RPS26, MGST3, RAB8B, MAOB, SLC15A2, CD99, MSX1,
TMEM100, SNAPC3, CYB5A, C1orf54, DNAJB9, RBBP4, ADH1B, ARPC5, GPM6B, MAL, APOC2, CSNK1A1, DAPK1, PDLIM1, GNA13, ATG5, HPGDS, PSMA3, FRZB, GPR171, FIS1, AQP4, NDUFV2, MSR1, EIF1,
MX2, GLUD2, AMACR, ALDH9A1, MCL1, HSPD1, CETN2, SFN, CEACAM6, PLP1, ALDH3A2, TMEM106B, TJP2, REEP5, RNASET2, FCGR2A, RBKS, CASP7, SP110, DEPP1, GTF2H5, IL33, ST8SIA4, ACTR10
